BRD-K64634304_Retinoic acid_HEPG2_6.0_h_40.0_um
Homo sapiens, Harmonizome dataset LINCS L1000 CMAP Signatures of Differentially Expressed Genes for Small Molecules

Set type: small molecule perturbation
Association: gene-small molecule associations by differential expression of gene following small molecule perturbation
Measurement: gene expression by L1000 assay

Increased expression (34):
1060P11.3 ABHD4 ADAM10 AKR1C1 AKR1C2 AKR1C3 CA12 CA2 CD46 CERS6 CHI3L1 COL4A2 DEFA5 GABRE HLA-DQA1 HMOX1 HPSE ITGA6 ITM2A ME1 MMP3 MMP9 NQO1 P3H2 PLBD1
S100P SCD SLC7A11 ST18 TES TGFBI TUBB2A TXNRD1 WNT5A

Decreased expression (46):
- ACAT1 (acetyl-CoA acetyltransferase 1)
- AKR7A2 (aldo-keto reductase family 7 member A2)
- ALB (albumin)
- ARMCX1 (armadillo repeat containing X-linked 1)
- ARMCX2 (armadillo repeat containing X-linked 2)
- BCHE (butyrylcholinesterase)
- BEX1 (brain expressed X-linked 1)
- CBFB (core-binding factor subunit beta)
- CD24 (CD24 molecule)
- CD81 (CD81 molecule)
- CFDP1 (chromatin remodeling protein CFDP1)
- CP (ceruloplasmin)
- CXCL14 (C-X-C motif chemokine ligand 14)
- DDAH1 (dimethylarginine dimethylaminohydrolase 1)
- DUSP6 (dual specificity phosphatase 6)
- EIF1AY (eukaryotic translation initiation factor 1A Y-linked)
- FGA (fibrinogen alpha chain)
- FGB (fibrinogen beta chain)
- FHL1 (four and a half LIM domains 1)
- GNAS (GNAS complex locus)
- GSTM3 (glutathione S-transferase mu 3)
- IER3 (immediate early response 3)
- IGFBP1 (insulin like growth factor binding protein 1)
- ITIH2 (inter-alpha-trypsin inhibitor heavy chain 2)
- KDM5D (lysine demethylase 5D)
- KRT14 (keratin 14)
- KRT7 (keratin 7)
- MARCKS (myristoylated alanine rich protein kinase C substrate)
- MARCKSL1 (MARCKS like 1)
- MXRA7 (matrix remodeling associated 7)
- MYH10 (myosin heavy chain 10)
- PEG10 (paternally expressed 10)
- PHLDA2 (pleckstrin homology like domain family A member 2)
- PIEZO2 (piezo type mechanosensitive ion channel component 2)
- PKIG (cAMP-dependent protein kinase inhibitor gamma)
- PLLP (plasmolipin)
- QDPR (quinoid dihydropteridine reductase)
- SEL1L3 (SEL1L family member 3)
- SELENOP (selenoprotein P)
- SERPINA3 (serpin family A member 3)
- SERPINA5 (serpin family A member 5)
- TGM4 (transglutaminase 4)
- THBS2 (thrombospondin 2)
- TNC (tenascin C)
- TUBA1A (tubulin alpha 1a)
- VAT1 (vesicle amine transport 1)
